Perturbed factor: GRHL2 (DataSet_01_363)
Species: Homo sapiens
Database: KnockTF
Method: differential expression after knockdown or knockout of a transcription factor or cofactor; direction is not given

Most changed genes, in the source's order (499):
TSLP, RPLP0P2, RPS18, HOXC12, RPL41, RPS8, TTLL2, RRM2, CCDC198, H4C3, LRRC4, FLRT3, H4C13, TCF7L1, KLF17, LRP2, DUSP6, KRT26, LRRC43, DSG3, LILRB1, GIMAP1, ADGRL3, FSTL5, PALM2AKAP2,
CC2D2B, EIF3A, INCENP, VIM, MT1A, PALM3, REPS1, CCDC125, SRRM1, SLC26A3, H4C4, TAAR8, CHRAC1, CALCR, DLX4, UBB, RPL26, RPS20, C6orf52, MYO3B, LDHB, PNRC1, MADD, GNRH1, SAMD13,
SOX2-OT, PLOD2, BCL6, RPS27, ANXA10, KRTAP3-3, CUEDC1, C10orf67, HOXA9, DLGAP1, UNC5B, KTN1, YTHDC2, RPS15, LSP1, CATSPERE, H4C2, RPL37A, IQGAP2, SEMG2, PLAG1, PCDH9, RPLP0, CFAP92, ARG1,
FBLN7, DSCR10, SPATA2L, PRR14L, SHLD1, KRT80, IGF2BP3, GNG11, TRIM53AP, MRPL50, LRRIQ1, PCGF2, SLC24A2, MORN5, TRMT10B, DDX10, PBX4, ALOX5, NDP, USP51, OR2L13, PHF7, OAZ1, OIT3, CALM2,
GATM, TMEM201, OPRK1, DYDC2, C9orf153, BEST4, CCDC148, GK2, SRPK1, RRS1, MRPL19, SLC9A2, RPL35, LARGE1, ABCA4, JSRP1, DDO, HEBP1, ZNF800, FBXO45, MYO9A, NKX2-2, COL8A2, ANKRD19P, PRDX6,
CIB2, RPL19, STT3A, CBX1, DDX19A, RPS27A, RFWD3, CCNA1, GYPE, RESF1, IL27, PPTC7, NR1D2, LGALS9, GABRA4, CLEC16A, HSP90AB3P, RAB39A, RPRM, SLITRK6, GFOD1, TSPAN5, DLX5, SCRN1, MCEE,
KRT27, ZNF667, ZNF766, CNTLN, JUND, PIERCE2, PDGFA, LOC100129387, NUDCD2, SH3GL3, NR2F1, ERICH1, P2RY10, AKR7A2, PAK5, SLC35F2, IP6K3, ATP5PD, STX1B, RNF183, CHEK1, MTREX, ZNF773, AQP11, ITSN1,
DRC10, PDZD4, GP9, IRF8, ADH1C, LRP8, RIN1, EP300, GRIK5, CMSS1, TPD52L2, NKX2-8, PNPLA3, MCOLN2, SEMA4A, CCDC88A, PCSK2, CENPL, AGBL1, MFHAS1, CDKL5, SLC67A1-AS, RPS11, PRDX1, AKR1C3,
SERPINA4, FAM217A, FCHSD1, DEPDC4, TRIM43, FAM131C, STX2, OCLN, TRIM54, TOX, CAPN2, TNFRSF13C, CRB3, CDK2AP1, SPAG5, HDGFL3, COA6, KHSRP, H1-5, NAPSB, POU2AF1, TGM1, ACTBL2, ISYNA1, ST6GALNAC5,
RPL38, PDE10A, RCAN1, SNRPD3, ZNF689, PSMA3, CRYM, RPL10A, AADACL2, CCL24, RPS16, HVCN1, ZNF536, PROK2, RNU12, RAB11FIP2, UBAP1, C1QTNF4, HYOU1, TSSK1B, OCIAD1, TMEM204, NDE1, BHLHE41, RSRC1,
CLSPN, C18orf32, ZC3H11D, ANXA4, PDSS2, WDR70, CSPP1, SLC2A2, TOPORS, JMJD1C, CDH13, NDOR1, ZNF480, OR6N1, CPXCR1, C4orf33, NUDT6, RARRES2, PPP2R5E, PRPF40A, MT1L, ERBIN, SLC6A19, RPUSD1, ZNF148,
GHSR, FAM218A, NDUFAF6, CREB3L1, SERPINE1, DAZAP1, LOC641746, POLD3, SFR1, DNM1P35, PPP1R2C, LATS2, HSPB2, CMBL, CCDC137, OR51E1, CEP19, AASS, DCP1B, PRMT2IP, ADAM30, ARHGDIB, AFF2, FERMT3, AMDHD2,
VSNL1, PLEKHF2, SETD6, STARD3NL, COMMD8, LRWD1, TAFA3, LIN28B, NPSR1, CFAP53, TCF3, PIP4P2, RPRD2, OR2M2, GGTA1, NID2, HCN3, TFR2, TRAPPC10, PYGL, EFTUD2, HHEX, BRI3BP, LOC100192379, TMED6,
PROM2, GLYATL1, HCRTR1, SIM1, LIMS1, CBFA2T3, PKD2L1, COA7, KCNJ14, NPEPPS, DNAAF8, COMTD1, RASL10A, SIRT1, TRIM52, DYNC1H1, SLC2A11, TRIP11, SLCO3A1, VNN3P, TIPARP, CCDC91, RPL8, SLN, MLANA,
LINC00518, SDHAF3, ZNF528, HMGCLL1, VASN, C1QTNF9, HTR3E, UBE2C, POLR2H, DNAJC5B, TSPYL1, ANP32E, ASNSD1, MANEAL, PACRG, DNAJC28, PHYHIPL, HADHB, PDRG1, HDGF, AP1S2, TGIF1, SMN1, CCDC7, PRKG1,
SERTAD4, LUZP2, CYTH1, LAPTM4A, MED18, C6orf120, DCLK3, HSP90AA1, SMPX, TOX2, MEST, UCN2, LIMD1, IFT88, RPS12, MICU2, HERC3, GPM6B, ESF1, DVL2, PLA2G5, CAMK2N2, RCN2, CCDC174, NOL8,
NSUN3, KCTD8, ROCK1, CYLC2, FKBP5, PAWR, RNF187, PWWP2A, PCDH20, TAS2R39, PTPRD, RBM12B, KCNA4, OR7E24, SRP72, CPB2, MKNK1, ADAM7, IBTK, CRYBA2, SH3D19, EIF3H, EMD, LRRFIP2, KPNA1,
PERP, GLRX2, SMAD5, POPDC1-AS1, LMNB1, ODF4, VPS9D1, CEP104, SSB, VN1R10P, ATP6V0A4, RPS28, C1orf54, MIXL1, TMC6, C14orf119, AHSA1, CFAP144, CD274, C20orf96, KRTAP10-10, FAM89A, NLRC4, SYTL5, RPAP1,
HTR1B, ZFPM1, WDR59, COLEC10, LOC100131496, CXCL17, UTP14A, FURIN, FSD1L, GYS2, TXNL1, PNCK, GDF15, ZNF609, SIGLEC10, IL25, PSAT1, STK32B, C12orf42, PDE6A, F2R, ATP1B2, CCL28, TNFRSF17, CEACAM20,
UBA2, CDK5R2, DGKE, GAS2L3, SLC35G3, RNF186, ZFC3H1, KRT32, TMEM205, CDH3, CCNC, ZNF397, RPL35A, RBM12, SRFBP1, PRPF39, OSBPL8, RASGEF1C, SULF2, LOC645158, AADAT, RGPD1, ZNF124, VASP
